EPRS1
Homo sapiens, Harmonizome dataset CM4AI KOLF21J CRISPRi Gene Perturbation Atlas

glutamyl-prolyl-tRNA synthetase 1 (NCBI Entrez Gene Database, 2058)

Set type: gene perturbation
Association: gene-gene perturbation associations by differential expression of gene A following perturbation of gene B
Measurement: gene expression by RNA-seq

Increased expression (385):
OVOL1, ANAPC2, GBGT1, TTLL6, ADAM33, IRF2BP1, JUN, SHB, CBX4, NOC4L, EGFR, UBXN8, SCYL1, RING1, PARP9, PPCS, RAPGEF4, CCL26, TMEM185B, NCF2, ICAM3, CARD10, PLAGL1, TBL2, FJX1,
PRSS48, RFXAP, SLC10A3, C19orf73, FOXL2, CCPG1, GLIPR1, COG8, EPHX4, DCDC2, MATK, ASB16, ALOX12, SIK1, SLC16A7, C8orf48, ACVR1C, PSMC2, NME6, RIMBP2, FOXA2, TBX19, ZBTB45, PRSS21, ZBTB41,
CXXC4, PPARA, CCDC61, DUSP19, FABP6, PRTG, HECTD3, FOXJ1, ZNF155, PRDM16, TMC1, ZNF879, CORO2B, WBP2NL, ITPRIPL2, PROM2, LRTM1, MICB, TET2, SELENBP1, NLRP2, CHRDL1, GPR171, WNT9A, S100A2,
MEIKIN, CCDC85A, FBXO8, D2HGDH, FGFR3, CA7, HSBP1L1, B3GALT4, PCDH9, RPL3L, CACNB3, TNS1, FRRS1, EHBP1L1, SYNDIG1L, KCNE5, GPD1L, PLP2, CDAN1, LRRC8E, CRIPTO3, AGA-DT, STAT3, LINGO3, NHLH2,
ST6GALNAC2, CAPN9, ALX4, ALX1, ACTA2, PAN2, SH2D2A, ASPNAT, ST7L, TMPRSS2, SLC67A2, ASB6, MAP6D1, FZR1, RIPOR1, LOC124904542, MARCHF4, CLTRN, CCDC200, TEX46, H4C9, BRME1, ETFBKMT, CFAP300, CFAP210,
LRATD1, CFAP77, STN1, CFAP410, SEPTIN4, PYCR3, PABIR1, ADORA2A, CCDC43, PYROXD2, CLGN, ARF5, MAL, ZSWIM1, AMBP, IRF4, PTPRO, PLCXD2, HYI, ACOT6, TMEM59L, TMEM212, FNBP4, HCN3, MEGF6,
C1orf53, RFESD, IDO2, UQCC2, GPR82, PNPLA5, SAMD14, DENND3, RMND5A, CP, CEP135, ZNF862, PRR5, PRR19, SEMA3C, ZNF25, TLR6, KCNAB1, DEPDC7, HLA-DRA, MSX1, ADAMTS5, ANGPTL6, FSHR, TMEM130,
HCLS1, PHF8, TMBIM6, HSD17B8, HSD17B1, TNFRSF21, CDH11, P2RY11, SERPINA5, MROH8, CYP27A1, SSB, NTF4, RNF128, SCARF2, SEC14L6, SEC14L5, SEC14L4, HTR1E, NPHS1, RNFT1, PDE2A, STAMBPL1, TBC1D10B, HSD17B14,
PSMD4, ADCY7, TUBB, CDHR2, HGH1, NRL, KDM8, TCIRG1, AKNAD1, FAM20A, WFDC3, C2orf66, RARB, RTBDN, AMIGO1, ITGA4, SFTA2, DENND2D, SHANK1, PCSK2, MPHOSPH9, CDC42EP1, C19orf18, WIF1, TEX22,
LIF, CHMP4C, CHST2, NLRP14, PTCH2, CALM2, CAMKK2, LRRC27, SRD5A2, SNAP91, INMT, PAQR9, GDPD2, CD200R1, ZC3H12D, IL9R, SPEF1, ZNF275, ITGA11, LRP2, AGAP9, GPR157, SIGLEC10, DHRS13, KCTD18,
SLC25A35, CHMP6, LHX4, NCR1, DAPL1, CTSF, ANKMY1, CLPSL2, LRRC39, B4GAT1, HSPB2, FES, GABRQ, HS3ST2, ABCD3, ZNF296, OR2H2, C8orf58, GPATCH11, PRIMA1, FZD1, TICAM2, TLCD2, FSTL5, FADS6,
ZC3H3, TMEM52, SUN2, MC5R, CCDC28A, TRPM6, ANKRD31, CYP2B6, ZNF211, C22orf15, INPP5J, SPDYE2B, CBR3, PXN, TMCC2, NATD1, NACAD, TCEA3, ACOX2, RPA4, AMDHD1, HHAT, PMM1, GPNMB, PCDHGB6,
HDAC11, CCDC159, EFHC2, RAD50, HLA-C, NDUFB11, RNPEP, ZNF511, TMEM128, THRA, PAK4, TMOD2, MACROD2, TIMMDC1, UEVLD, RPL22, SPATS2L, ENAH, EXOC6B, LANCL2, CAPRIN2, CEP85L, LARGE2, OSBPL8, STC2,
MBD6, CFAP97, CTSA, SEC62, SHISAL1, NLRP1, TPTE2, ZNF524, TMEM200C, CD82, KLF8, NRIP3, ZDHHC23, JAG1, HLA-DPB1, CCDC63, NAGS, KIAA0408, MALSU1, CERS1, CXCL3, INTS5, KCNIP4, CHRAC1, FBXL17,
PLGRKT, PRMT2, GPATCH8, UBE2O, PLPP3, TMEM205, STAU1, PPP1R7, UNC50, ZNF526, NGF, BEST1, SV2A, PCTP, AAMP, TMEM102, TRIM11, SSPN, FKBP6, RAB20, ASIP, TEX19, FZD7, PCBP1, CALN1,
MSL3, CABP1, SH2D3C, MRPL37, NHSL1, USP45, TBC1D2, CHMP7, DHCR7, EIF3M

Decreased expression (148):
PSMD9 MAML1 SRGAP2 SLC22A15 CCDC117 COL1A2 MTBP CC2D2A YKT6 DBNL RAD51 ANKUB1 AR EPB41L3 SLC17A5 BTBD10 ADA2 WDR76 TOGARAM1 ZIC2 COPS5 ACAD9 UPP1 PTPRU PHKB
MRPL23 DNAAF5 ZNF135 CNOT7 VLDLR SLC2A10 MAST4 DHRS1 ATPAF1 PRUNE1 CERT1 DMC1 ZNF573 BCKDHA ARHGAP19 CINP THBS1 TMEM47 SLC33A1 ZNF10 WIPI2 TUT1 QPCTL EFNA4 SIRT5
RBM6 DTNBP1 GLMP CYTH3 HTR1F SYNPO2 CAMSAP1 DOHH GCH1 CHCHD4 RRP7A RILPL1 PCDHA10 CMPK1 C18orf54 OSTF1 SRRD PPL STXBP5L NDEL1 AMER1 TM7SF2 ZNF7 TSHZ2 PFDN4
PROSER3 SNX19 HAUS5 SDHAF4 MPV17L2 NEXN PLSCR4 GARIN1B BPGM ADM STXBP2 QRICH2 IPO4 ERCC6 TEAD3 CAAP1 RNF216 ZNF713 TXNIP INSIG2 B3GALT6 NDUFA6 PRKCQ ELOVL7 P3H2
BRMS1 CNKSR2 GNB1 CYB5B KPNB1 RBPMS2 TPD52L2 TMEM184C PMPCA SOCS5 NCKAP5L PMEPA1 NDUFB10 TAF7 TMEM33 CNOT11 SCAMP1 NEBL ATG101 ABHD12 CDK14 PTGR2 OPCML DENND4C PPIF
SCAF11 FBXL12 COG2 TRUB1 SALL1 TNFRSF10D TRIM22 CNP MTRR MED23 TSPAN13 CDH20 TEK CDK5RAP1 RELL1 ATG9A MTA2 TRIB2 SOCS4 FBXO45 CACUL1 CYREN LSM3
